# GSE149468 Fasting-22Hrs Mm Brain

Organism: Homo sapiens
Source: Enrichr library Diabetes Perturbations GEO 2022
Set type: genes differentially expressed in disease samples or models against controls
Resource: https://appyters.maayanlab.cloud/#/Gene_Expression_T2D_Signatures

Up-regulated or higher (176):
PTK6, ADM, ADAMTS3, ADAMTS6, IGSF9B, RFX8, CHMP4C, GUCY1A2, CDCA2, TMC1, PKHD1L1, RNF212, PCDHA3, VAX2, UPRT, FUT4, NXF2, GABRB2, SACK1G, C8A, BTBD8, CDH12, TSSK4, LY6G6C, RHAG,
DDI2, SPIN4, VSX1, LRRN4, SNURF, DCHS2, ERLN, NEK10, ESCO2, TRPC5, NOX4, PCDHAC2, SLFN5, SLC10A2, ZBED6, CATSPER4, PCDHGA7, DNASE1L3, CR2, SLPI, KCNK9, ACOXL, SH2D4A, COL28A1, USP51,
SYNC, KBTBD13, DCC, EFCAB3, PCDHA2, AKAP14, SEC14L5, STX19, ATM, CYP27B1, MOAP1, PTX3, FRMD7, SH2D4B, CCDC171, SAA4, HCN4, CNTN5, ARSJ, TMEM74, PCDHA1, LRRC15, HHIPL2, LRP2BP, LNPEP,
TFAP2D, PCDHGA9, AFF2, ADNP, TERT, AOAH, TMEM196, CNTD1, FOXB1, ZDHHC23, OPRD1, TNK1, CEACAM19, PCDH12, PAPLN, REG4, EGR3, PTPN20, FGF7, SSTR4, SPATA9, CACNA1F, LSMEM1, CCL24, PLCXD3,
SLC35G3, SLC5A12, LMBRD2, EDARADD, NUP210L, VWCE, CDCP1, KIF14, MALL, PRRX2, FBXL7, GBGT1, B3GNT2, NLRP5, PCDHGB1, CAPS2, MFRP, PABPC5, ADAMTS7, BTBD7, CASR, PCDHGA2, PCDHA5, ARID5B, PTAR1,
PRKG1, LYST, DNAH11, NR2C2, DKK2, TLR5, CDH6, PCDHGA5, TMEM239, KRT35, HTR3B, AK9, TENM1, L1TD1, FBXO24, PKHD1, PCDHGA10, PCDHGA3, FAM120C, CHRM5, EML6, RIPPLY3, OPRM1, GHRL, SPRTN,
DSC2, ACKR4, MYOCD, PCDHGB6, C1RL, LRRIQ1, HMCN2, XKR7, MTCP1, HTR2A, PRAM1, MYH6, RBM41, ZGRF1, LANCL3, CKMT2, CLDN20, OLFM4, COL19A1, GUCY2F, ANGPTL7, VPS13C, UNC93A, LRRIQ3, KRT7,
BNC2

Down-regulated or lower (152):
UCMA, EPSTI1, TFF2, ZAR1, FETUB, CD101, RCVRN, CEL, FFAR2, TMEM236, SLC22A13, SCGB3A1, ITGAE, SACK1A, NRL, PNLIP, C1QTNF9, APOA2, PTH2, GCHFR, PDE6G, GHRH, ASGR1, VMO1, GABRR2,
GNA14, CCR10, KRT27, KLKB1, NPW, RPGRIP1, GNG13, SOCS1, PAX1, ITGB6, TGM4, NR1I3, CLPS, HPD, MRAP, GP2, MYO1H, CELA3B, TCF24, CTRB1, PDIA2, FOXS1, BST1, KIR3DL2, S100A9,
SYCN, HS3ST6, WEE2, GAST, CATSPER3, LMOD3, CDT1, ADCY10, TWIST1, ARG1, SLC44A4, RNASE1, FAM178B, OBP2A, PRSS8, MLF1, SLC22A1, PSMG4, TSLP, C1QTNF5, PRSS2, NPB, LST1, CTRL, HNF1B,
RGS13, P2RX5, PXMP2, NME2, P2RX2, KISS1, SPEM1, CCDC152, SNX31, CRYBA2, HSD17B2, MPZ, CST7, MYL2, TUBAL3, SLC15A5, OAZ3, TMEM256, PARPBP, SLN, EME1, BIRC7, TMPRSS3, AMY2B, SNRPG,
OPTC, TRIM54, FKBP11, PZP, EFCAB10, STAG3, GNRH1, PTPRCAP, ALB, IGFLR1, APOC1, TMEM221, CPA1, AFP, ZAR1L, POU1F1, TNNI2, ADAM32, TXNDC2, IL7, LRRC17, PPP1R17, LY6G6D, CELA2A, PNLIPRP1,
KLK1, GPR15, CHCHD1, GDF1, CEACAM20, ZMYND12, CCL17, ERP27, FXYD3, NUTM1, SPATA19, MYL3, DYDC2, SLC43A3, ASB10, SPATA17, COLEC11, SPATA21, F12, NXNL2, CCDC24, CD72, DMBT1, TEKT4, SPP2,
RBP3, ASPN

Study: GSE149468
